Organism: Rattus norvegicus
Source: Enrichr library DrugMatrix
Set type: genes differentially expressed in rat or human cells and tissues after a compound
Resource: https://ntp.niehs.nih.gov/drugmatrix/

Up-regulated or higher (319):
Numb, Fth1, Lrpprc, P2rx2, Pcmtd2, Slc25a20, Mapk1, Nfkb1, Ccn2, Fabp4, Atp5po, Lmcd1, Pdia4, Jup, Alpk3, Ctdsp1, Npc2, C1qb, Nedd8, Srsf5, Nptxr, Psme1, Sec31a, Ppp1cc, Pnp,
Tnf, Atp5mf, Tgm2, Anxa5, S100a4, Ghdc, Rack1, Ldha, Cyp1b1, Calm2, Myl3, Spcs3, Pcsk7, Slc16a1, Prdx1, Capn15, Arap1, Niban2, Ctbp1, Slc6a8, Tpd52l1, Dusp8, Pcna, Fam111a, Mag,
Fhl1, Shank3, Adamts1, Trak2, Spon2, Src, Anxa1, Csde1, Tpm1, Psmd11, Fam120a, Ppp3r1, Vps51, Npr1, Adam15, Pgm1, Cfl1, Eif4a1, Ada, Itgb1, Fgf9, Mtor, Stat3, Mgp, Tnfrsf12a,
Btg2, Gsta2, Ndufb8, Tagln, Snapin, Septin2, Arid2, Hacd1, Ppp1cb, RGD1561181, Shmt2, Tacr1, Kcnt1, Map1a, Alox15, Pdlim1, Mmrn2, Gatad2b, Kcnk3, Prph, Rps15, Arf5, Anxa2, Pcolce, Mbd3,
Orm1, Parm1, Mpst, Gstp1, Pgap6, Jun, Tfam, Trim28, Rpl39, Hspa8, Bach1, Ap2m1, Sae1, Cd63, Myh9, Slc25a3, Pkp2, Klf4, Glmp, Ppif, Cpt2, Pip5k1c, Inha, Cox6a2, Klc4,
Tln1, Tns1, Baat, Eln, Cep85, Lamp1, Col6a1, Fgl2, Col5a1, Naxe, Vim, Eif4ebp1, Ccdc80, Papss1, Ywhag, Xirp1, Acta2, Ndrg4, Pcyt1a, Idh3g, Rpl23, Prodh1, Pdlim3, Hcfc1r1, Pld2,
Eif2s1, Dram2, Ndufs2, Tmem184b, Slain2, Plec, S100b, Hmga2, Sycn, Atp5mc2, Cltc, Htra1, Vwf, Rpl29, Fh, Grn, Rpsa, Gpc1, Sert1, Tpsb2, Tyrobp, Phlda1, Penk, Adra2b, Khk,
Foxa3, Ncoa3, Fos, Isg20l1, Cspg4, Ece1, G0s2, Sars1, Plat, Jam2, Capg, Ccr5, Pln, Map2k5, S100a1, Unc5a, Dapk1, Slc4a3, Rpl32, Arhgef7, Isca2, Psmc4, Chst10, Nedd4, Fat1,
Tuba1b, Napg, Rest, Fkbp1a, Cox5a, Kmt2b, LOC120101643, Selenom, Flna, Pabir1, Gda, Ankrd9, Ran, Hspb6, Arhgap21, Ldhb, Cox7b, Faap24, Rrad, Chd4, Atf3, Id1, Csrp1, Psmc5, Sertad1,
Acta1, Rps17, Adgre5, Ppp1r18, Ccl2, Esam, Mrps5, Myh11, Kcna2, Rps7-ps20, Ybx1, Araf, Rpl10, Pts, Phlda3, Col4a1, Zfp36, Dennd5a, Csrp3, Psmb7, C1qa, Ifngr1, Ppm1f, Alas1, Uqcrh,
Dynll1, Clpp, Postn, Tfg, Ucp2, Asic3, Rps10, Loxl1, Col5a3, Prdx2, Clic5, Tpm4, Miga2, Serping1, Inhbe, Tpt1, Phpt1, Tmem50a, C19h1orf198, Lgals1, P4hb, Pth2r, Lmod2, Adra1b, Cd36,
Dsp, Obscn, Sgta, Acvrl1, Lamtor1, Rps3a, Abra, Samm50, Pls3, Atp5pb, Ibsp, Popdc2, Bsg, Lgals3, Dot1l, Fmc1, Schip1, C1qc, Tgfb3, Psmb3, Adora3, Ramp2, Trappc10, Fibin, Agrn,
Tpm2, Slc25a4, Pgam1, Rai14, Phldb1, Cuta, Cryab, Nlgn2, Smad5, Id3, Nipsnap1, Sptbn1, Tob2, Tmed9, Glod5, Tnnt2, Banf1, Rpl6, Gpx3

Down-regulated or lower (280):
Kgd4, Psma6, Rab29, Snw1, Casq2, Wsb2, Ttc1, Mrps30, Psma5, Mlip, Clic2, Napa, Klf9, Adamtsl4, Mrpl16, Vegfa, Churc1, Ddc, Rhot1, Actr10, Sf3b2, Mrps16, Doc2g, Cox7a2l, Hibadh,
Brox, Cox8b, Adsl, Rbbp6, Myadm, Coa5, Rpp14, Rps8, Ywhah, Ccni, Serbp1, Bpnt1, Bzw2, Sdhb, Mrps12, Clpx, Dnaja2, S100a16, Dync1li2, Rbm8a, Rnf130, Zeb1, Tubb4b, Zc3h15-ps3, Cox10,
Man1c1, Immt, Rps6, Atp5mc1, Mxd4, Sh3bgr, Afg3l2, Timm10, Hspa5, Mrpl41, Slco2b1, Ltap1, Aldh6a1, Tmem126a, Btf3, Ankrd10, Nrep, Ccnd2, Card19, Use1, Pofut2, Bola3, Cstb, Ciao2b, Spink8,
Pdp1, Emc2, Plcg1, Cpd, Serf2, Ube2b, Ldhal1, Uba2, Lias, Sesn1, Hadhb, Secisbp2l, Hbs1l, Mdh1, Agl, Psmc2, Pnpla2, Marchf6, Selenoh, Tcf4, Ctnnal1, Acss2, Txn1, Atp5mc3, Arl8b,
Tspan3, Pxdn, Fundc1, Dhrs7c, Mccc1, Mrpl45, LOC690109, Retsat, Sdcbp, Palm2akap2, Kcnj8, Igfbp5, Vps25, Cav1, Ube2j2, Mpnd, Son, Pkig, Glul, Vdac3, Rab11b, Suclg1, Nexn, Hprt1, Tsen34,
Cavin3, Smap2, Tmem147, Acyp1, Tcp1, Ndufb5, Timm23, Dusp3, Ccz1, Nme2, Macrod1, Sub1, Pole4, Ddx50, Acaa2, Cfap20, Tceal8, Babam2, Acadvl, Bcas2, Wdr13, Dnpep, Mrfap1, Mfn2, Ndufb7,
Btbd1, Cul3, Qki, Mpc1, Ndufb11, Ankmy2, Ubl3, Cdv3l1, Tmem11, Htra3, Mcee, Phb2, LOC685548, Ddit4l, Ddx6, Actn2, Tsc22d4, Rbpms2, Mrpl15, Wdr1, Dlat, Mrps31, Ppp1r3c, Mrps7, Ubxn6,
Ppargc1a, Hnrnpk, Uqcrc2, Alas2, Dcn, Sulf2, Arl2bp, Mrps35, Cdc50a, Dync1i2, Pmpca, Bhlhe41, Gbe1, Mrpl42, Atp5f1c, Acat1, Sod2, Camk1, Depp1, Eif5, Cidea, Coq3, Acadl, Mrps23, Stmn1,
Txnip, Plpp7, Lage3, Ptpn11, Rtl8a, Pgk1, Park7, Ugp2, Apln, Efr3a, Bckdhb, Rbm39, Cd74, Ckm, Mrps33, Usp28, Sorbs1, Sparcl1, Hspb8, Rnase4, Ndufa5, Zfand6, Perp, Lman1, Pdk2,
Hrc, Hspe1, Tmem38a, Pecr, Timm21, Sypl1, Pfdn5, Psma4, Anapc5, Eif3g, Selenof, Sdhd, Pcbp1, Selenop, Clp1, Nap1l4, Rnf10, Copb2, Tnfsf12, Amfr, Ptgr2, Selenow, Dst, Acot13, Ola1,
Cycs, Fhl2, Cavin1, Hopx, Tmem65, Dhrs11, St3gal6, Kmt5a, Mtx2, Mrps9, Atp5f1a, Trappc13, Egln1, Srsf11, Acsl1, Tfrc, Mtmr2, Dnajc8, Cops9, Mrpl28, Ldb3, Snx5, Snrnp27, Tbca, Cxxc5,
Kiaa1191, Nudt4, Cisd1, Cert1, Pacc1

Gene set: Nitrendipine-1100 mg/kg in Corn Oil-Rat-Heart-1d
